# AZD-6482

Organism: Homo sapiens
Source: Enrichr library LINCS L1000 Chem Pert Consensus Sigs
Set type: genes differentially expressed after treatment with a drug or compound
Resource: https://maayanlab.cloud/sigcom-lincs/#/Download

Up-regulated or higher (246):
ADD3, RARRES2, MAN1C1, RGS5, RPS6KA5, DUSP6, CREBL2, NR2F2, ADRA2A, MBNL2, ZMIZ1, RNASE1, TM4SF1, PSCA, TNFRSF21, SOS2, GPR137B, PAN2, AGTR1, LXN, CP, WDTC1, SPRR1B, RIN2, VPS4B,
PHACTR2, POLE2, JUP, CAMK2N1, ZHX2, CXCL14, NOP53, PRDX3, MAFB, MFAP5, GOLPH3L, LMO2, TCN1, SERINC5, KRT13, CCNB2, VCAN, ATP5MC2, ADGRF5, CDK19, WEE1, CAST, ACVR1B, STAB1, CST7,
CTSF, EFEMP1, IGFBP5, ERG, ASPN, SERPINB9, CXCL12, GOLGA8A, SEMA5A, KCTD3, TIPARP, ITM2B, DAAM1, TLR4, FRAT1, ACYP2, SASH1, TGIF1, AQP3, PRKAR1A, IGF1R, RASA4, S100A9, LUM, PNRC1,
DAAM2, ADIRF, HGSNAT, TMSB15A, CDKN1B, FOXO4, NUAK1, ATP9A, EMP2, ZNF217, AHR, CLU, ZFPM2, PLEKHA5, WDFY3, PELI2, MTUS1, SPRR3, FXYD3, EIF4B, DHFR, RALGDS, DUT, ERBB3, HOXD1,
APOLD1, SOX4, CFI, CTSA, PCNA, TRIM8, ZNF185, ARID5B, LDB2, TRIB2, SCNN1A, ARHGDIB, CEP68, DMAC2L, KIF11, STON1, ALDH1A3, PRKAR2B, THBS1, ST6GAL1, IRS2, RAB5B, PDGFD, ARB2A, HSD17B2,
JMJD1C, MGST2, NCOA2, ECH1, C1S, STMN1, HNMT, STAU2, NUSAP1, CCNG2, SELENOP, LYVE1, ID4, TMX4, NPIPB3, CLEC2B, TRIM29, F2R, TNFSF10, MYC, CFD, NPY1R, TCF4, LYPD1, TST,
ANGPTL2, PSIP1, CASP2, NEDD9, SMPDL3A, ELK3, F13A1, APOD, HSD17B11, SPRY1, PCCB, KAZN, FCGR2A, MEIS1, MANSC1, CCL21, RAB40B, BNIP3L, APPBP2, RASSF2, PLXNC1, MYO5C, IGFBP4, UNG, TFPI,
CHIC2, DAPK1, TBL1XR1, VCAM1, TSPAN4, PDE10A, PCLAF, NPAS2, BTG1, FABP4, ANKRA2, SPARC, CPT1A, BICRAL, TMT1A, ATMIN, BRD8, SLC2A10, EPS15, TNFRSF1A, IL1R1, MGP, PLAT, DEPTOR, PDCD4,
PCMTD2, SORL1, DPYD, SH3BGRL, DNAJC12, CALHM2, TSPAN14, CYP4B1, PLSCR4, DAB2, IGFBP2, C7, TACSTD2, ORAI3, ALDH5A1, CD93, TNS3, HBP1, S100A8, MARCKS, GAS1, PLCL1, C1QB, NTS, DEFB1,
POLD4, NRIP1, KLHDC2, SMARCC2, MPDZ, ABCA1, ITGB5, SLC35E2B, HSPA2, CRIP2, BAZ2B, C1QTNF3, ASPM, WT1, RAB4A, TLE5, CRIP1, MARCKSL1, PBX1, RNF144A, TCIM

Down-regulated or lower (237):
PPME1, NSMF, TUBB2A, MOCOS, CDH1, SORD, TSR1, RCHY1, JUN, NKX3-1, EMP3, BAG2, IL13RA2, ME1, LSS, NPR3, RHOC, SCG5, MT1M, PNO1, CHST2, POPDC3, PLOD2, HACD1, HGS,
SLC35B1, ABCB6, CORO1C, RSL1D1, CCL20, RAB5IF, CBS, S100A10, APOB, SLC2A5, IFT57, TIGAR, MAGEA3, IDI1, CD83, ACSL3, AGT, LTF, MRTO4, CCDC86, SLC16A1, PSAT1, AKIRIN1, EIF5, HSPA4L,
PNP, SPATS2L, CTH, APOA2, TUBG1, DDX21, PCK2, AOC1, HK2, LMO4, PSME4, TNNC1, LPL, DNAJB1, DIRAS3, NEU1, HSPA6, CHRNA9, EMC3, ARL4A, CCT2, CXCL8, G0S2, CXCL10, XPOT,
ANPEP, SLC2A6, FOLR1, PSMF1, NRIP3, PPP1R15A, IL32, SH2B3, HSPD1, VIL1, CALML4, ENO2, STEAP3, CHORDC1, LRRC59, NEFH, DNAJA1, CTSZ, FTH1, HMOX1, NOC3L, TUBB6, MMP3, COL9A2, PHGDH,
IFI30, LAMB3, ATF4, STAC, MAGEA6, PMAIP1, OSER1, BEX1, RAB5C, P4HA2, SLC2A3, USP18, COTL1, ABCG2, IDH3A, CHI3L2, GCLM, STC2, SLC7A7, TFRC, EIF5A, EIF2B3, PSMD13, ATF3, STIP1,
GAL, ERP29, NR3C1, LCP1, MYO1B, HSPH1, MAPK1, HLA-DQA1, PSMD12, YME1L1, CAPG, ARFIP2, PAK1IP1, TRIB3, ACLY, DDIT3, ASNS, DHRS2, ANXA2, BHLHE40, CHAC1, B4GALT4, DNAJC2, TGFBI, POSTN,
CYP51A1, SCO2, UCHL3, DBI, TUBA4A, NGLY1, CDKN1A, CA2, GSPT1, PCDH9, TMEM158, CES1, SLC12A7, GADD45A, SERPINH1, SLC4A4, SLC7A11, SPP1, FABP7, SLC31A1, IFRD2, SLC39A14, MT1E, DDIT4, TNFAIP3,
MSMO1, NLRP2, PRAME, GTPBP8, PTP4A1, KCNJ16, RABGGTB, SLC3A2, AK4, CEBPG, ODC1, TNFAIP6, GLRX2, CLPB, NCLN, HSPA5, PROM1, TNFRSF12A, NKX2-1, SLC7A5, EIF2S2, PGC, PPID, ALDOA, PDE4DIP,
CDS1, SEC13, PRPF4, GBP1, ELOVL5, HSP90AA1, AZGP1, DNAJC7, GSDME, SERPINA1, RRP12, AFP, VEGFA, LONP1, JMJD6, HERPUD1, CHI3L1, INSIG1, PFKP, FKBP14, SCG2, TMEM38B, IFRD1, FOSL1, PLOD1,
MMP12, PDXK, DHCR7, HSPA8, DNTTIP2, NQO1, FADS2, HMGCR, KCNG1, GOT1, MSX1, ORM1
